Gene list: Up-regulated Genes In Cortex Of 6 Mon HD Q175 Mice Vs Q20 PMID26900923
Species: Homo sapiens
Database: Enrichr library HDSigDB Human 2021
Study: PMID:26900923
Set type: gene signatures collected for Huntington's disease research
Resource: https://www.hdinhd.org/

Genes (836):
AARS2, ABCA2, ABCA7, ABCA8, ABCB8, ABCD4, ABCG4, ABL1, ACAA1, ACADM, ACADVL, ACOT1, ACOT2, ACOT7, ACP6, ACY3, ADAM15, ADAMTS2, ADCK5, ADGRG2, ADGRL2, ADPRH, AFMID, AIF1, AIM2,
AIP, AKR1A1, AKR7A2, AKR7A3, AKR7L, AKT1, ALDH3A2, ALOX5AP, ALOXE3, ANAPC2, ANAPC5, ANKRD24, ANKRD27, ANLN, ANTKMT, ANXA5, APBB1IP, APOD, APOL1, APOL2, APOL3, APOL4, ARHGAP23, ARHGDIA, ARHGDIG,
ARHGEF1, ARHGEF10, ARL10, ARMCX2, ARMCX5-GPRASP2, ARNT, ARRDC1, ARSA, ARSB, ASCC2, ASH2L, ASL, ATAD2B, ATAT1, ATG16L2, ATG2A, ATG9A, ATG9B, ATP10D, ATP11A, ATP13A1, ATP13A2, ATP5F1D, ATP5F1E, ATP5F1EP2,
ATP9A, ATXN2L, AUP1, B2M, B3GAT1, BAG6, BCL2A1, BEAN1, BEGAIN, BEX1, BEX2, BHLHE22, BICRA, BIN2, BLOC1S3, BNIP2, BRF1, BUB3, C1QA, C1QB, C1QC, CALCOCO1, CAMSAP3, CAPN3, CAPN5,
CAPNS1, CAPNS2, CARD19, CARHSP1, CARMIL3, CARS2, CASKIN2, CBR1, CBX4, CBX7, CBX8, CC2D1A, CCDC106, CCDC107, CCDC124, CCDC22, CCDC71, CCNL2, CD37, CD82, CDC23, CDC42BPB, CDH20, CDK10, CDK18,
CENPB, CENPT, CENPV, CEP131, CEP250, CEROX1, CFAP410, CGN, CHD3, CHDH, CHL1, CHUK, CIB2, CILK1, CITED2, CLASRP, CLCN7, CLDN14, CLPB, CMPK2, CMTM3, CNNM3, CNTN6, COG1, COL11A1,
COL12A1, COL16A1, COL2A1, COL4A2, COL5A3, COL6A2, COLGALT1, COMMD7, COPE, COQ6, CORO1B, CORO7, COX14, COX4I1, COX6A1, COX6B1, CPOX, CPT1C, CRACD, CREBZF, CROCC, CRYBB1, CRYBB3, CRYZL2P, CSF1R,
CSF2RA, CTBP1, CTNNA1, CTSF, CTSS, CTXN2, CUEDC1, CX3CR1, CYP27A1, CYP2J2, CYTH1, CZIB, DANCR, DAZAP1, DCLK2, DCPS, DCTN1, DDA1, DDC, DDRGK1, DDX5, DENND1A, DGKA, DHRS1, DHX57,
DIXDC1, DMAP1, DMWD, DOCK6, DOCK9, DOK7, DPYD, DPYSL3, DPYSL4, DSEL, DTX3, DUS2, DUS3L, DUSP15, DVL1, DVL1P1, DYNC1I2, DZIP1, E2F2, EBF4, EBPL, ECH1, ECHDC2, ECI2, EDA2R,
EEF1A1, EEF1A1P5, EEF1D, EEF2, EEFSEC, EFCAB15P, EFNB2, EHBP1L1, EHMT2, EID2, EIF6, ELAVL3, EMC9, EMID1, EMILIN2, EML1, ENKUR, ENPP6, ERCC2, ERGIC3, EVI2A, EVI5L, EWSR1, EXD2, EXOC7,
EXOSC10, EXOSC4, F8A1, F8A2, F8A3, FAH, FAHD2A, FAHD2B, FAM110B, FAM124A, FAM171A2, FAM219B, FAM53A, FANCG, FBF1, FBL, FBXL6, FBXO41, FBXO44, FBXW9, FCGR1A, FCGR1BP, FEZ2, FGF1, FGF10,
FIBP, FKBP14, FLII, FLOT1, FLOT2, FLT3LG, FMO1, FOLH1, FOLH1B, FOXG1, FOXO4, FRMD4B, FSD1, FUS, FUZ, FYCO1, G6PC3, GADD45GIP1, GALNT11, GALNT6, GAP43, GAS5, GCDH, GDF10, GEMIN7,
GFRA4, GGA1, GJB1, GJC2, GMPPA, GNA15, GNAI2, GNG10, GNG11, GNG3, GNG8, GNPTG, GPAA1, GPC5, GPD2, GPI, GPR137, GPR27, GPR62, GPR85, GPRASP2, GPX1, GRAMD1A, GRB14, GRHPR,
GRK4, GRK6, GRN, GSPT2, GTF2I, GTF3C1, GTPBP6, GUK1, H2AC4, H2AC8, H2AJ, H3-3A, H3-5, HADHA, HAGHL, HARS2, HBS1L, HCLS1, HCN3, HEXB, HHIP, HIP1R, HK1, HMCES, HNRNPM,
HOOK2, HPGD, HTRA2, IAH1, ICAM5, IDNK, IGSF8, IL12RB1, IL17RB, ILKAP, IMP3, ING4, INTS1, INTS4, IP6K1, IRF2BP1, IRF7, ISLR2, ITGAM, ITGB4, ITM2B, IZUMO4, JAKMIP1, JOSD2, KAT5,
KAT8, KCP, KEAP1, KISS1R, KLC4, KLHL17, KLHL4, KLHL5, KLK8, KNDC1, KPTN, L1CAM, L3MBTL3, LAMTOR4, LAPTM5, LCP1, LEFTY1, LEFTY2, LENG8, LETM2, LGALS8, LGI3, LIMK2, LIPE, LMTK1,
LMTK3, LONP1, LPCAT2, LRRC42, LRRC45, LRRN1, LRRN3, LRWD1, LTBP4, LY6H, LZTR1, LZTS2, MACROD1, MAF1, MAG, MAN1B1, MAN2C1, MAP2K2, MAP3K10, MAP4K1, MAP4K4, MAPK3, MAPK8IP1, MAPK8IP2, MARCHF2,
MARCHF8, MARCKS, MAST1, MATK, MED16, MED24, MEGF8, MET, METTL26, MGAT1, MIB2, MICOS13, MIEF2, MIF, MIF4GD, MIGA2, MINDY1, MON1A, MORN4, MOV10, MPEG1, MPND, MRGPRE, MRPL38, MRPL52,
MRPS10, MRPS12, MRPS24, MSANTD2, MSRB2, MSTO1, MTA3, MTURN, MUS81, MYL6B, MYO1H, NACAD, NAGK, NCAM1, NDE1, NDST3, NDUFA8, NDUFB9, NDUFC1, NENF, NEURL1, NFE2L3, NHEJ1, NIPAL3, NISCH,
NKX2-8, NMBR, NOD1, NOP53, NPHP1, NPR2, NR1H2, NRBP2, NT5C, NTSR1, NUDCD1, NUDT13, NUDT9, NUMA1, NUP133, NUP93, NYAP1, OCEL1, OLIG1, OLIG2, ONECUT2, OSGEP, OTUD7B, OXA1L, P2RX7,
P4HA3, PABPN1, PAFAH1B3, PALD1, PALM, PANK4, PANX2, PAPSS1, PARP12, PAXIP1, PCBD2, PCBP4, PCCB, PCDH10, PCDH11X, PCDH11Y, PCDH8, PCDHGA9, PCED1A, PCK2, PCYT1B, PDE3B, PDPN, PDZRN4, PEX16,
PEX6, PFAS, PHC1, PHF1, PIGO, PIK3CD, PITPNM1, PKD1L3, PKD2, PLCZ1, PLD1, PLD4, PLEKHB1, PLEKHM2, PLOD3, PLPP2, PLPPR2, PLPPR3, PLSCR3, PLXNA3, PLXNB3, PNMA3, PNPLA6, POFUT1, POLR2A,
POLR2M, POLR3A, POMT1, PON2, PPOX, PPP1R14A, PPP1R16A, PRDM8, PRKN, PRMT2, PRPF40B, PRPSAP1, PRRC2A, PRRG1, PRSS16, PRXL2B, PSAT1, PSMD3, PSME1, PTOV1, PTPA, PTPDC1, PTPN6, PTS, PUF60,
PUSL1, PXN, QARS1, QSOX1, RAB1B, RAB1C, RAB24, RAB9B, RABAC1, RABGGTA, RACGAP1, RACK1, RASAL1, RBL2, RBM28, RDX, REXO1, RFX1, RGL2, RGS13, RGS19, RGSL1, RHBDD3, RHBDL1, RIC8A,
RNASE4, RNASEH2C, RNF112, RNF123, RNF135, RNF151, RNF215, RNF43, RNGTT, RNPEP, ROMO1, RPL13A, RPL14, RPL18, RPL32, RPL37, RPL39, RPL8, RPLP0, RPLP0P6, RPLP1, RPLP2, RPRM, RPS15, RPS19,
RPS2, RPS20, RPS21, RPS26, RPS26P11, RPS3, RPS5, RPS6KB2, RPS6KC1, RPS9, RPUSD3, RSRP1, RTN2, RTP4, RUFY1, RUNDC3A, RUSC2, S100A13, S100B, SAFB2, SAMD14, SAMHD1, SAMM50, SAP30L, SBF2,
SCAP, SCAPER, SCART1, SCG5, SCML4, SCN3B, SCRIB, SDCCAG8, SELENOM, SELPLG, SEMA6C, SERPINA3, SERPINB6, SFMBT2, SFRP1, SGCB, SHARPIN, SHMT2, SHROOM1, SIRT2, SIRT7, SKAP2, SLA, SLC13A1, SLC18B1,
SLC1A6, SLC25A27, SLC25A38, SLC26A11, SLC27A1, SLC2A5, SLC44A2, SLC45A3, SLC4A3, SLC6A15, SLC75A1, SLIT1, SLITRK5, SLITRK6, SMC2, SMIM10, SMIM10L1, SMIM10L2A, SMIM10L2B, SMIM30, SMYD5, SNAPIN, SND1, SNHG3, SNRNP70,
SNRPA, SNRPB, SNX11, SNX12, SNX15, SNX32, SPART, SPATA32, SPG7, SPHK2, SPIRE2, SPR, SPRED3, SREBF1, SRRT, SRSF11, SRSF2, SRSF4, SRSF6, SSPOP, SSR4, SSTR1, ST6GALNAC6, STAT1, STAT6,
STING1, STK16, STMN2, STOML1, STX16, SUGP1, SYNC, SYNGR3, TACC2, TAF15, TBC1D9B, TBCB, TBCC, TBKBP1, TBL3, TCEA2, TCF12, TEKTL1, TELO2, TERF2IP, TESK1, TFAP2D, TFPT, TFR2, TIA1,
TJP2, TMC3, TMC6, TMCC2, TMCC3, TMEM119, TMEM121, TMEM131L, TMEM144, TMEM150A, TMEM177, TMEM191B, TMEM191C, TMEM200C, TMEM80, TMPRSS5, TNK2, TNS3, TOMM40L, TONSL, TPRG1L, TRAPPC14, TREM2, TRIR, TRNAU1AP,
TSC2, TTC17, TUBB, TUBB2A, TUBB2B, TUSC1, TXNRD2, TYK2, U2AF2, UBXN6, UCHL1, UCKL1, UNC93B1, UROS, USE1, USP11, USP48, VAV3, VILL, VIM, VPS35L, VPS51, VPS72, VPS8, WDR13,
WDR59, WDR83, WDSUB1, WIZ, WNT3, WRNIP1, WSB1, WT1, XAF1, YDJC, YEATS4, YPEL1, ZBTB7B, ZC3H7B, ZCCHC12, ZCCHC18, ZCCHC24, ZDHHC1, ZDHHC14, ZER1, ZFAS1, ZFP57, ZFR2, ZFTA, ZNF219,
ZNF335, ZNF341, ZNF444, ZNF488, ZNF513, ZNF524, ZNF692, ZNF76, ZNF768, ZNHIT1, ZNRD2
